Organism: Homo sapiens
Source: Harmonizome dataset CM4AI KOLF21J CRISPRi Gene Perturbation Atlas
Set type: gene perturbation
Association: gene-gene perturbation associations by differential expression of gene A following perturbation of gene B
Measurement: gene expression by RNA-seq

Increased expression (226):
GGTA1, SLC35D3, NLRC5, OR52A5, ZNF436, GABRA6, CFAP44, DHX58, CH25H, CCR8, PCDH17, TINCR, C2CD4C, MAGED4, FTL, BMX, TMT1B, PARP9, PDCL2, ZHX1, CCDC178, NLRP14, TEDC1, RAI1, ZNF469,
EPPIN, LURAP1L, TSGA13, PRELP, CYP2A13, PARP3, SPINK6, ALOX15, ADCK5, FGD2, AP5S1, SERPINE1, ADTRP, LCN12, KHDC3L, ADAT3, LRRC61, ATP2A2, CRYAA, CHRNB4, MYL4, INTS1, FAM9B, TDRD6, RGL4,
GJB3, MUC5B, MTTP, FAM90A1, C6orf58, HSD3B7, NEU4, TNFSF18, GIMAP2, SLC23A3, CCDC87, SPATA31H1, FMO1, IFIT1B, RPS9, RDH8, ARMC5, ARMCX5-GPRASP2, FAM228A, HTR3C, FAM107A, HTRA4, LDB3, SPMIP3, IQCN,
TEX13D, STPG3, ALKAL1, CCDC163, HPS6, ST6GALNAC2, VN1R1, NPIPB8, GDF3, ULBP3, FCGR2A, HPR, AKR1D1, TMEM179, IZUMO4, KLHL34, CFHR5, TMPRSS11E, ULBP1, GGACT, RNF144A, LRRC72, TEX9, ABHD15, ADPRH,
C1QL2, ESR1, SCIMP, OR2A12, CD274, PCDHGA11, TRPM1, FNDC8, TMEM132D, ZDHHC11B, BTNL8, ESYT2, DXO, CAMK2A, WFDC8, PLET1, ITGAD, HGFAC, CHAT, NPAS4, ARMCX6, AGR2, PRSS51, FCN3, COL11A2,
LRRC32, AURKC, FAM177B, FIBIN, DRD4, DAPL1, IGLL1, CTRB1, FAT2, SLA, RASA4, GPR146, SLC17A3, ZNF835, ART1, HTR1B, CER1, C8orf88, EGR3, TEX11, ZNF596, RHBDL1, SPATA9, CHRNA6, SERPINI2,
PDK4, BRI3, TMEM156, SHBG, KAT2B, IQSEC3, IRX5, OPN1SW, MMP10, MMP13, ICAM2, TCN2, CACNG3, LOXL4, NLRP6, LPO, CHTF8, RHOJ, ARGFX, TWIST1, OXER1, TPH1, TMEM221, LY6G5C, KCNH4,
SMCO2, SLCO1C1, GSTO2, SURF1, FKBPL, SPATA45, HCFC2, PRSS53, SBK2, JMJD4, MICALL1, ZNF510, NIPSNAP1, PSAT1, RET, EIF1AD, BRF2, NANOS1, USH1C, ACHE, MAP3K21, ARHGEF25, MADD, NDUFA13, CEBPA,
SLCO2B1, KIF5B, EPCAM, NCAM1, RAD51AP1, NNT, MEF2B, TBL1X, COPZ1, NME2, CCDC85B, PTAR1, ZNF692, ZNF106, VSNL1, YARS2, WDR91, C19orf53, DDX17, RALB, ZSCAN18, SYMPK, SMIM11, RPL10, MZT2A,
SLK

Decreased expression (129):
- C3orf18 (chromosome 3 open reading frame 18)
- PPM1J (protein phosphatase, Mg2+/Mn2+ dependent 1J)
- ELAC1 (elaC ribonuclease Z 1)
- TMCC2 (transmembrane and coiled-coil domain family 2)
- RBM28 (RNA binding motif protein 28)
- LPAR4 (lysophosphatidic acid receptor 4)
- UBAC1 (UBA domain containing 1)
- EXD1 (exonuclease 3'-5' domain containing 1)
- SGTA (small glutamine rich tetratricopeptide repeat co-chaperone alpha)
- FIGNL1 (fidgetin like 1)
- LRTM1 (leucine rich repeat transmembrane protein 1)
- ADAMTS18 (ADAM metallopeptidase with thrombospondin type 1 motif 18)
- CARD14 (caspase recruitment domain family member 14)
- TMEM81 (transmembrane protein 81)
- WNT9A (Wnt family member 9A)
- IL18BP (interleukin 18 binding protein)
- OVGP1 (oviductal glycoprotein 1)
- CORO1A (coronin 1A)
- IFIH1 (interferon induced with helicase C domain 1)
- FAM227A (family with sequence similarity 227 member A)
- ARL11 (ARF like GTPase 11)
- SSH2 (slingshot protein phosphatase 2)
- GABRA4 (gamma-aminobutyric acid type A receptor subunit alpha4)
- C16orf89 (chromosome 16 open reading frame 89)
- IFI6 (interferon alpha inducible protein 6)
- ZNF696 (zinc finger protein 696)
- TMEM129 (transmembrane protein 129, E3 ubiquitin ligase)
- CDKN1A (cyclin dependent kinase inhibitor 1A)
- RAPGEFL1 (Rap guanine nucleotide exchange factor like 1)
- NPY5R (neuropeptide Y receptor Y5)
- TBC1D4 (TBC1 domain family member 4)
- ACAT2 (acetyl-CoA acetyltransferase 2)
- RASSF9 (Ras association domain family member 9)
- BMP2 (bone morphogenetic protein 2)
- CFAP20 (cilia and flagella associated protein 20)
- SLC16A13 (solute carrier family 16 member 13)
- SIRT7 (sirtuin 7)
- SZRD1 (SUZ RNA binding domain containing 1)
- CNBD2 (cyclic nucleotide binding domain containing 2)
- ZNF415 (zinc finger protein 415)
- KLF6 (KLF transcription factor 6)
- BCAN (brevican)
- EPOP (elongin BC and polycomb repressive complex 2 associated protein)
- PCDHGB7 (protocadherin gamma subfamily B, 7)
- MUC19 (mucin 19, oligomeric (gene/pseudogene))
- DROSHA (drosha ribonuclease III)
- MSR1 (macrophage scavenger receptor 1)
- TBCCD1 (TBCC domain containing 1)
- CCKBR (cholecystokinin B receptor)
- ACSBG2 (acyl-CoA synthetase bubblegum family member 2)
- LOC112694756 (uncharaterized LOC112694756)
- PTGR3 (prostaglandin reductase 3)
- SYP (synaptophysin)
- CCDC92 (coiled-coil domain containing 92)
- RAB4A (RAB4A, member RAS oncogene family)
- SLC13A5 (solute carrier family 13 member 5)
- PWWP2A (PWWP domain containing 2A)
- GNG3 (G protein subunit gamma 3)
- ALAS1 (5'-aminolevulinate synthase 1)
- TNFSF13B (TNF superfamily member 13b)
- PCDHA9 (protocadherin alpha 9)
- CMTM1 (CKLF like MARVEL transmembrane domain containing 1)
- GAMT (guanidinoacetate N-methyltransferase)
- SARM1 (sterile alpha and TIR motif containing 1)
- PIGU (phosphatidylinositol glycan anchor biosynthesis class U)
- ZNF821 (zinc finger protein 821)
- DMXL2 (Dmx like 2)
- ZNF205 (zinc finger protein 205)
- PPEF1 (protein phosphatase with EF-hand domain 1)
- PRMT2 (protein arginine methyltransferase 2)
- ARHGEF16 (Rho guanine nucleotide exchange factor 16)
- SLC25A18 (solute carrier family 25 member 18)
- FBXO5 (F-box protein 5)
- KIAA0319 (KIAA0319)
- CALML4 (calmodulin like 4)
- ZNF264 (zinc finger protein 264)
- MAN2B2 (mannosidase alpha class 2B member 2)
- CATSPERG (catsper channel auxiliary subunit gamma)
- FNDC4 (fibronectin type III domain containing 4)
- GPSM1 (G protein signaling modulator 1)
- DNAJC30 (DnaJ heat shock protein family (Hsp40) member C30)
- FCSK (fucose kinase)
- TCF12 (transcription factor 12)
- CPAP (centrosome assembly and centriole elongation protein)
- GIPC2 (GIPC PDZ domain containing family member 2)
- MRPS21 (mitochondrial ribosomal protein S21)
- PIANP (PILR alpha associated neural protein)
- EIF3J (eukaryotic translation initiation factor 3 subunit J)
- SIRAL2 (SIR2 antiphage like 2)
- PSMD8 (proteasome 26S subunit, non-ATPase 8)
- NALF1 (NALCN channel auxiliary factor 1)
- KLHL4 (kelch like family member 4)
- API5 (apoptosis inhibitor 5)
- PDZD2 (PDZ domain containing 2)
- ASB18 (ankyrin repeat and SOCS box containing 18)
- DUSP6 (dual specificity phosphatase 6)
- PALLD (palladin, cytoskeletal associated protein)
- RAD51B (RAD51 paralog B)
- CHRDL1 (chordin like 1)
- MRPS11 (mitochondrial ribosomal protein S11)
- MFN1 (mitofusin 1)
- SLC29A3 (solute carrier family 29 member 3)
- ZNF177 (zinc finger protein 177)
- ANAPC16 (anaphase promoting complex subunit 16)
- KCNMA1 (potassium calcium-activated channel subfamily M alpha 1)
- SNX1 (sorting nexin 1)
- COL7A1 (collagen type VII alpha 1 chain)
- LENG9 (leukocyte receptor cluster member 9)
- IGFBP3 (insulin like growth factor binding protein 3)
- CAMKMT (calmodulin-lysine N-methyltransferase)
- KCNB2 (potassium voltage-gated channel subfamily B member 2)
- BEGAIN (brain enriched guanylate kinase associated)
- RBKS (ribokinase)
- HIP1 (huntingtin interacting protein 1)
- ZNF142 (zinc finger protein 142)
- PTMA (prothymosin alpha)
- U2AF1 (U2 small nuclear RNA auxiliary factor 1)
- GUK1 (guanylate kinase 1)
- CHST13 (carbohydrate sulfotransferase 13)
- MGST3 (microsomal glutathione S-transferase 3)
- NRCAM (neuronal cell adhesion molecule)
- KIRREL3 (kirre like nephrin family adhesion molecule 3)
- TMEM68 (transmembrane protein 68)
- ANKRD42 (ankyrin repeat domain 42)
- ELMOD3 (ELMO domain containing 3)
- POP4 (POP4 ribonuclease P/MRP subunit)
- HTT (huntingtin)
- PCNX3 (pecanex 3)
- GASK1A (golgi associated kinase 1A)

Set: MRPL46
mitochondrial ribosomal protein L46. Mammalian mitochondrial ribosomal proteins are encoded by nuclear genes and help in protein synthesis within the mitochondrion. Mitochondrial ribosomes (mitoribosomes) consist of a small 28S subunit and a large 39S subunit. They have an estimated 75% protein to rRNA composition compared to prokaryotic ribosomes, where this ratio is reversed. Another difference between mammalian mitoribosomes and prokaryotic ribosomes is that the latter contain a 5S rRNA. Among different species, the proteins comprising the mitoribosome differ greatly in sequence, and sometimes in biochemical properties, which prevents easy recognition by sequence homology. This gene encodes a 39S subunit protein. [provided by RefSeq, Jul 2008] (NCBI Entrez Gene Database, 26589)
